CPC015 A549 24H-nsc 95397-10.0
Homo sapiens, Enrichr library LINCS L1000 Chem Pert

Set type: genes differentially expressed after treatment with a drug or compound
Resource: https://clue.io/

Up-regulated or higher (34):
MBNL1, BABAM2, ANKRA2, ARL6IP4, CLN5, IFNA2, LOX, CCKBR, HNF4A, EPHB2, AAGAB, ADO, PAGR1, CLCNKB, PPP2R5A, MLLT11, CEP104, G6PC2, TDRD3, ATG12, TGFB1, KCNF1, NUDT7, NYX, KAT7,
CCND2, PSMA7, VIPAS39, OTOF, PRY, ELF5, DDIT4, ANKRD36BP2, ASB4

Down-regulated or lower (64):
- GOLGB1 (golgin B1)
- CNOT6 (CCR4-NOT transcription complex subunit 6)
- AMIGO2 (adhesion molecule with Ig like domain 2)
- CMPK1 (cytidine/uridine monophosphate kinase 1)
- AP1M2 (adaptor related protein complex 1 subunit mu 2)
- TADA3 (transcriptional adaptor 3)
- CCDC33 (coiled-coil domain containing 33)
- DYRK1B (dual specificity tyrosine phosphorylation regulated kinase 1B)
- NMRK1 (nicotinamide riboside kinase 1)
- AOX1 (aldehyde oxidase 1)
- CMAS (cytidine monophosphate N-acetylneuraminic acid synthetase)
- BACE2 (beta-secretase 2)
- BMAL1 (basic helix-loop-helix ARNT like 1)
- PWP1 (PWP1 homolog, endonuclein)
- C6orf62 (chromosome 6 open reading frame 62)
- KLHL9 (kelch like family member 9)
- ADK (adenosine kinase)
- DNASE2 (deoxyribonuclease 2, lysosomal)
- ALDH4A1 (aldehyde dehydrogenase 4 family member A1)
- BTF3P11 (basic transcription factor 3 pseudogene 11)
- NUP188 (nucleoporin 188)
- IL6ST (interleukin 6 cytokine family signal transducer)
- CALU (calumenin)
- MTCL1 (microtubule crosslinking factor 1)
- ADGRE5 (adhesion G protein-coupled receptor E5)
- MAB21L1 (mab-21 like 1)
- COPS7B (COP9 signalosome subunit 7B)
- H2AC11 (H2A clustered histone 11)
- CUL4B (cullin 4B)
- LAMB4 (laminin subunit beta 4)
- USP7 (ubiquitin specific peptidase 7)
- MRM1 (mitochondrial rRNA methyltransferase 1)
- PIN1 (peptidylprolyl cis/trans isomerase, NIMA-interacting 1)
- RRN3 (RNA polymerase I transcription factor RRN3)
- CPNE3 (copine 3)
- ADSS2 (adenylosuccinate synthase 2)
- MRPS16 (mitochondrial ribosomal protein S16)
- CFAP68 (cilia and flagella associated protein 68)
- ARHGEF18 (Rho/Rac guanine nucleotide exchange factor 18)
- TRPM3 (transient receptor potential cation channel subfamily M member 3)
- IL17RC (interleukin 17 receptor C)
- TMCO1 (transmembrane and coiled-coil domains 1)
- NOL8 (nucleolar protein 8)
- BTD (biotinidase)
- ANK1 (ankyrin 1)
- APBA1 (amyloid beta precursor protein binding family A member 1)
- BIRC3 (baculoviral IAP repeat containing 3)
- KATNA1 (katanin catalytic subunit A1)
- BLCAP (BLCAP apoptosis inducing factor)
- PLXND1 (plexin D1)
- BDH2 (3-hydroxybutyrate dehydrogenase 2)
- DTX2 (deltex E3 ubiquitin ligase 2)
- NR3C1 (nuclear receptor subfamily 3 group C member 1)
- PSMD10 (proteasome 26S subunit, non-ATPase 10)
- MAP4K5 (mitogen-activated protein kinase kinase kinase kinase 5)
- PRB1 (proline rich protein BstNI subfamily 1)
- CASP2 (caspase 2)
- SYNRG (synergin gamma)
- FERMT2 (FERM domain containing kindlin 2)
- DPT (dermatopontin)
- COPS8 (COP9 signalosome subunit 8)
- SYT11 (synaptotagmin 11)
- HMOX1 (heme oxygenase 1)
- PRKCI (protein kinase C iota)
